# Ataluren_SW 1271

Organism: Homo sapiens
Source: Harmonizome dataset Tahoe Therapeutics Tahoe 100M Perturbation Atlas
Set type: drug perturbation
Association: gene-drug perturbation associations by differential expression of gene following drug perturbation
Measurement: gene expression by RNA-seq

Ataluren perturbation in SW 1271 cell line (Tahoe Therapeutics)

Increased expression (100):
- TOP2A (DNA topoisomerase II alpha)
- TXNRD1 (thioredoxin reductase 1)
- RBM39 (RNA binding motif protein 39)
- HNRNPU (heterogeneous nuclear ribonucleoprotein U)
- ANKRD28 (ankyrin repeat domain 28)
- SMC4 (structural maintenance of chromosomes 4)
- DSCAM (DS cell adhesion molecule)
- SET (SET nuclear proto-oncogene)
- HSP90AB1 (heat shock protein 90 alpha family class B member 1)
- TAF1D (TATA-box binding protein associated factor, RNA polymerase I subunit D)
- HSP90AA1 (heat shock protein 90 alpha family class A member 1)
- MYH9 (myosin heavy chain 9)
- CKAP5 (cytoskeleton associated protein 5)
- CENPF (centromere protein F)
- CLTC (clathrin heavy chain)
- ZNF292 (zinc finger protein 292)
- PABPC1 (poly(A) binding protein cytoplasmic 1)
- NPM1 (nucleophosmin 1)
- ARL6IP1 (ARL6 interacting reticulophagy regulator 1)
- EEF2 (eukaryotic translation elongation factor 2)
- ANLN (anillin, actin binding protein)
- CKAP2 (cytoskeleton associated protein 2)
- NUP58 (nucleoporin 58)
- HSP90B1 (heat shock protein 90 beta family member 1)
- DIAPH3 (diaphanous related formin 3)
- WAC (WW domain containing adaptor with coiled-coil)
- TPX2 (TPX2 microtubule nucleation factor)
- MKI67 (marker of proliferation Ki-67)
- NAP1L1 (nucleosome assembly protein 1 like 1)
- GOLGA4 (golgin A4)
- HNRNPA2B1 (heterogeneous nuclear ribonucleoprotein A2/B1)
- SLC2A3 (solute carrier family 2 member 3)
- HNRNPA1 (heterogeneous nuclear ribonucleoprotein A1)
- KIAA1958 (KIAA1958)
- EIF1 (eukaryotic translation initiation factor 1)
- IPO7 (importin 7)
- MATR3 (matrin 3)
- ECT2 (epithelial cell transforming 2)
- CSNK1A1 (casein kinase 1 alpha 1)
- SREK1 (splicing regulatory glutamic acid and lysine rich protein 1)
- ASXL1 (ASXL transcriptional regulator 1)
- YBX3 (Y-box binding protein 3)
- CANX (calnexin)
- KIF5B (kinesin family member 5B)
- AHCTF1 (AT-hook containing transcription factor 1)
- PJA2 (praja ring finger ubiquitin ligase 2)
- SPAG9 (sperm associated antigen 9)
- RDX (radixin)
- ITCH (itchy E3 ubiquitin protein ligase)
- MIS18BP1 (MIS18 binding protein 1)
- PHIP (PHIP subunit of CUL4-Ring ligase complex)
- YWHAZ (tyrosine 3-monooxygenase/tryptophan 5-monooxygenase activation protein zeta)
- HMMR (hyaluronan mediated motility receptor)
- PUM2 (pumilio RNA binding family member 2)
- SYNCRIP (synaptotagmin binding cytoplasmic RNA interacting protein)
- CHD1 (chromodomain helicase DNA binding protein 1)
- ATXN2 (ataxin 2)
- TTK (TTK protein kinase)
- HILPDA (hypoxia inducible lipid droplet associated)
- PPP2R5E (protein phosphatase 2 regulatory subunit B'epsilon)
- LCORL (ligand dependent nuclear receptor corepressor like)
- CALR (calreticulin)
- HSPA8 (heat shock protein family A (Hsp70) member 8)
- SETD5 (SET domain containing 5)
- CALU (calumenin)
- MORF4L2 (mortality factor 4 like 2)
- HNRNPDL (heterogeneous nuclear ribonucleoprotein D like)
- SNRNP200 (small nuclear ribonucleoprotein U5 subunit 200)
- RAB6A (RAB6A, member RAS oncogene family)
- PHF3 (PHD finger protein 3)
- EIF2S2 (eukaryotic translation initiation factor 2 subunit beta)
- ARRDC3 (arrestin domain containing 3)
- CALM2 (calmodulin 2)
- BAZ2A (bromodomain adjacent to zinc finger domain 2A)
- PRR11 (proline rich 11)
- BIRC2 (baculoviral IAP repeat containing 2)
- CENPE (centromere protein E)
- RICTOR (RPTOR independent companion of MTOR complex 2)
- UBR4 (ubiquitin protein ligase E3 component n-recognin 4)
- PHC3 (polyhomeotic homolog 3)
- TBK1 (TANK binding kinase 1)
- GOLT1B (golgi transport 1B)
- PRKDC (protein kinase, DNA-activated, catalytic subunit)
- PPFIA1 (PPFI scaffold protein A1)
- HERC1 (HECT and RLD domain containing E3 ubiquitin protein ligase family member 1)
- NAMPT (nicotinamide phosphoribosyltransferase)
- GRB2 (growth factor receptor bound protein 2)
- SF3B1 (splicing factor 3b subunit 1)
- EIF4G2 (eukaryotic translation initiation factor 4 gamma 2)
- NSD2 (nuclear receptor binding SET domain protein 2)
- TNPO1 (transportin 1)
- CEP250 (centrosomal protein 250)
- PEAK1 (pseudopodium enriched atypical kinase 1)
- CEP295 (centrosomal protein 295)
- ANKRD36 (ankyrin repeat domain 36)
- TFG (trafficking from ER to golgi regulator)
- SFXN1 (sideroflexin 1)
- TRA2A (transformer 2 alpha homolog)
- WBP11 (WW domain binding protein 11)
- TPM3 (tropomyosin 3)

Decreased expression (100):
GAPDH, TPT1, FNDC3B, PLOD2, ZC3HAV1, IMMP2L, HMGA2, TMSB10, SERPINE2, ITGA2, SH3KBP1, RIGI, SLC25A37, PHLDB2, ANGPTL4, FTH1, RAI14, IGFBP3, ZSWIM6, PTMA, NT5E, DST, ZBTB20, RAD51B, ERC2,
AGAP1, INTS6, CD44, OASL, TANC2, POTEF, MAP4K4, IFIT2, UBE2E2, SIPA1L3, ZMYND8, SERPINE1, ATXN1, SPOCK1, EGR1, KCNMA1, ENO2, PRKCA, ANKRD11, FMN1, PCED1B, SVIL, AKAP12, IER3, FN1,
UACA, PALM2AKAP2, EXT1, MYOF, PMEPA1, AHNAK, IGF2, THSD4, USP34, CD55, MTHFD1L, PCNX4, PKM, GPC5, IRAK2, ARHGEF28, SEMA3C, MYO9B, N4BP2L2, TRIO, ATM, APBB2, PTK2, LRRC49, ATG7,
RPLP1, AOPEP, HLA-A, WARS1, ABR, ZNF638, MYO10, ZNF609, AEBP2, PTPRG, PRH1, PITPNC1, WWOX, BRIP1, PARD3, PAG1, CAMK4, EGFR, TIMP1, MARCKS, SDC4, SLCO4A1, BMPR2, SCAPER, GBE1
